CPC005 PC3 24H-rhodomyrtoxin-10.0
Homo sapiens, Enrichr library LINCS L1000 Chem Pert

Set type: genes differentially expressed after treatment with a drug or compound
Resource: https://clue.io/

Up-regulated or higher (64):
CDH3, ADCY2, HNRNPH3, ASRGL1, VWA7, GTF2H3, DPYD, PPP1R17, CD300A, BIRC2, CAPRIN1, FAIM, DNMT3L, SMC1A, FLJ42627, CPD, DLGAP4, COL1A1, CCL25, ARHGAP28, GHR, POLE2, CACNA1D, DSG2, CEP76,
PTK2B, ATP5F1D, EDA, CLEC4A, CHRDL1, MTERF3, CLCN7, GNAI3, PLCE1, BATF, GADD45B, ATXN10, C5, DTL, GRN, CBFA2T2, EP400, OR2B2, CA12, APOE, DCAF11, ADH5, AKT1, JPT2, NOTCH1,
IL6ST, APEH, TRAPPC3, GNB5, CBLL1, CACYBP, PAX4, PLEKHH3, NAXD, ATF1, CLDN7, AKR1C2, ASPH, RAP1GAP

Down-regulated or lower (10):
CHRNA5, IGFBP6, GFRA2, CCNC, APOOL, LMX1B, NPC1, CAPRIN2, LPGAT1, GP9
